# Lovastatin-450 mg/kg in Corn Oil-Rat-Kidney-1d

Organism: Rattus norvegicus
Source: Enrichr library DrugMatrix
Set type: genes differentially expressed in rat or human cells and tissues after a compound
Resource: https://ntp.niehs.nih.gov/drugmatrix/

Up-regulated or higher (294):
Acaa1b Acaa2 Acadl Acadvl Acta2 Actl6a Acyp1 Ankrd13c Anpep Anxa1 Apoa1 Apoo Atg101 Atp6v0b Atp6v1h Babam2 Bckdhb Bdh2 Bola1 Bri3 Bsg Btf3 C18h18orf32 C1h11orf58 C5h1orf210
Calml4 Ccdc126 Ccdc22 Cdc50a Cdk1 Cela1 Chchd4 Chrac1 Ciao2a Cib1 Cisd1 Clk4 Clns1a Clpx Cltrn Cmbl Cmc1 Commd6 Cops4 Cops9 Cox14 Cox7a2l Cpa3 Crb3 Cryzl1
Ctbs Ctsh Cxhxorf38 Cyb5a Cyp2e1 Dcn Dcxr Ddi2 Decr1 Diaph1 Dmac1 Dnaja2 Dnajc15 Dph3 Dpp7 Dusp11 Echdc2 Eif2s1 Eif2s2 Eif3g Emcn Ephx2 Erlin1 Espn Ezr
Fam120a Fam98a Farsb Fbxo9 Fgf9 Fmc1 Ftcd Fth1 Fuom Fxyd2 G0s2 G3bp2 Gadd45gip1 Gal Gbe1 Ggh Glyatl2 Gng13 Gnmt Gprc5c Gpx3 Gpx8 Grhpr Grpel1 Gstp1
Hbs1l Hddc2 Hopx Hprt1 Hspa8 Hspe1 Hypk Ibsp Immt Inmt Ints13 Itpa Kat2b Katnbl1 Kcna2 Kgd4 Khk Kifc1 Pnp Kmt2b Krt7 Lage3 Laptm4b Ldha Ldhb
Lias Lmbrd1 Lrrc42 Luc7l2 Macrod1 Manf Mat2b Mccc1 Mcee Mcrip2 Mgmt Mgst1 Mrpl14 Mrpl15 Mrpl16 Mrpl17 Mrpl28 Mrpl9 Mrps12 Mrps23 Mrps24 Mrps25 Mrps31 Mrps33 Mrps5
Mrps7 Msrb1 Mtarc2 Mtch2 Nap1l4 Naxd Naxe Ncbp1 Ndufa10l1 Ndufa5 Ndufb8 Ndufs7 Nedd8 Nfe2l2 Nipsnap1 Npc2 Nubp1 Nudt14 Ovca2 Papss1 Pbld1 Pcolce Pdcd6ip Penk Pfdn1
Pfdn5 Pgap6 Pip4p1 Pklr Plaat3 Pnpt1 Pnrc2 Polr2g Polr2i Pop5 Ppa1 Ppie Ppp1ca Ppp1r1a Prodh2 Prpsap2 Psma2 Psma4 Psma6 Psmb10 Psmb3 Psmb4 Psmb7 Psmc2 Psmd3
Psmd6 Psme1 Pth2r Purb Rab11a Rarres2 Rbck1 Rfwd3 RGD1561181 RGD1564906 RGD1565157 RGD1565889 Rhoc Rims2 Rnf128 Rnf19a Rnls Rpl12 Rpl21 Rpl35a Rpl39 Rps10 Rps11 Rps15 Rps17
Rps19 Rps20 Rps3a Rps6 Rraga Rrp7a S100a4 Samm50 Sar1b Scnm1 Sctr Sdf2l1 Sdhb Serpini2 Sertad1 Sirt7 Slc22a1 Snapin Snn Sod1 Sox18 Sparc Spp2 St3gal6 Stmp1
Stt3b Sub1 Taf11 Tarbp2 Tbca Tceal9 Tff3 Thnsl2 Timm21 Tmed7 Tmem126a Tmem128 Tmem138 Tmem14c Tmem223 Tmem256 Tmem69 Tnc Trappc2 Trappc6a Trir Ttc1 Txn1 Tyrobp Ube2r2
Ube2v2 Ubxn6 Unc50 Uqcc2 Urod Use1 Uso1 Usp3 Vps29 Vps51 Washc3 Wdr12 Wfdc2 Xylb Yipf1 Yipf5 Ypel3 Yrdc Zfp746

Down-regulated or lower (306):
Dhtkd1, Acy1, Csde1, Ermp1, Sostdc1, Tmbim6, Rnf130, Pyroxd2, Akr1a1, Comt, Tacr1, Cnpy3, Kiaa1191, Sdcbp, Agtrap, Nedd4, Ptgds, Plekhb2, Cxxc5, Ybx3, Rnf5, Srsf5, Sdhd, Vamp5, Abhd14a,
Ivns1abp, Rbm8a, Sert1, Crtap, Rb1, Ghdc, Mif, Pcbp1, Slc27a2, Arf4, Coa5, Cmpk1, Egf, Glul, Ranbp1, Atp5f1a, Pttg1ip, Lamp2, Bex3, Nherf1, Txnip, Rab5if, Nup153, Atp5mc2, Plpp2,
Hmga2, Fbxw5, Abhd17c, Atp5f1c, Cyp4a8, Galnt11, Cd74, Spp1, Gclm, Nfib, Pon2, Abca2, Ehd1, Nlgn2, Camk2n1, Gsta2, Ppfibp1, Rfk, Tollip, Rangrf, Rpl29, Lrpap1, Pgrmc1, Ube2e2, Zfp36l1,
Eps8, Pgam1, Itgb1bp1, Ca2, Slc30a9, Nr2f6, Acox1, Itm2c, Chpt1, Gdi2, Cavin3, Ak3, Glb1, Prph, Ybx1, Pah, Cbs, Sptbn1, Abhd14b, Ankib1, Rpl10, Gk, Prdx1, Hadh, Vmp1,
Rpl6, Jade1, Tspan3, Ccdc47, Wapl, RT1-Da, Ndufa3, Odc1, G6pc1, Cept1, Rack1, Hibadh, Nrbp2, Eef1b2, Tmlhe, Maf1, Zc3h15-ps3, Pabir1, Oxa1l, Ctsc, Mrpl18, Cxcl12, Ninj1, Vegfa, Gclc,
Ctsd, Guk1, Ces1c, Pck1, Tpt1, Lmcd1, Hsd11b2, Hand1, Snx3, Pdk2, Hsbp1, Nat8f3, Vdac2, Ndufs2, Stard7, Col18a1, Tpm4, Rnasek, Marf1, Hmgn1, Maf, Ap2m1, Tgm2, Tsen34, Hnmt,
UGT1A6, Kdelr1, Clcn1, Sumo3, Acsl4, Ndufb11, Lactb2, Enpep, C13h1orf115, Hao2, Tmem50a, Uqcrc2, Ndufb10, Bcap31, Psmd2, Echs1, Rpsa, Gatm, Slc22a2, Igsf11, Pecr, P4hb, Ncaph2, Shmt2, Anp32a,
Esd, Tns1, Fbp1, Dio1, Idh3g, Usp5, Slc3a1, Hk1, Cox5a, Atp6v1a, Nudt4, Lamp1, C17h6orf62-ps1, Ndel1, Tpp1, Copa, Nnt, Mxd4, Hspa5, Vdac3, Slco1a1, Prelid1, Igfbp5, Igfbp3, LOC120102456,
Wbp2, Mpc1, Cycs, Apcs, Tsc22d1, Kank1, Irf2bpl, Ctbp1, Banf1, Smpd1, Ndufb5, Cd63, Ppp2ca, Ccnt2, Ndrg1, Park7, Sypl1, Slc37a4, Pacc1, Cfl1, Cdh1, Dek, Fmo3, Id2, Calb1,
Popdc2, Dstn, Umod, Adora3, Tgoln2, Uqcrh, Cryz, Agxt2, Rpl10a, Cs, Traf3ip2, Bckdk, Snw1, Gstt3, Os9, Rnf10, Wdr83os, Ltbp4, Slc25a3, Slc38a2, LOC103690178, Fem1b, Myh9, Fads1, Glod5,
Slc25a10, Dusp7, Cpq, Cth, Npm1, Aadat, Ugdh, Hp1bp3, Atp5po, Cox7b, Ppp2r1b, Lrp2, Slc6a8, Mrpl41, Itgb1, Chmp6, Ctdsp1, Hnrnpf, Cltc, Cryab, Tmed2, Iah1, Mtmr4, Pgk1, Glmp,
Selenop, Gabarap, Ppp1cc, Bkgd, Psat1, Pdia3, Uckl1, Eif5, Aldh6a1, Slc4a4, LOC690109, Rps8, Rbbp7, Sult1c2a, Slc22a12, Atp5mc3, Triobp, Dmgdh, Cox18, Rere, C10h5orf15, Dock8, Acss2, Akr7a3, Epcam,
Canx, Mrfap1, Rida, Wsb2, Pnpla2, Eci3
